Organism: Homo sapiens
Source: Harmonizome dataset NIBR DRUG-seq U2OS MoA Box Gene Expression Profiles
Set type: drug perturbation
Association: gene-drug perturbation associations by differential expression of gene following drug perturbation
Measurement: gene expression by RNA-seq

Increased expression (1):
TIMM8B

Gene list: BF-61-IO76_0.1uM
Dose=0.1uM, Axitirome, Thyroid Hormone Receptor beta Agonists targeting THRB (Novartis, 166559)
Link: https://pubchem.ncbi.nlm.nih.gov/compound/166559
